Organism: Rattus norvegicus
Source: Enrichr library DrugMatrix
Set type: genes differentially expressed in rat or human cells and tissues after a compound
Resource: https://ntp.niehs.nih.gov/drugmatrix/

Up-regulated or higher (265):
Abcc1, Acp5, Acta2, Acyp1, Adamtsl2, Adgre5, Adora3, Adsl, Akap17a, Akap8l, Akt1, Aldh3a2, Ap2m1, Arf4, Arhgap27, Arhgap45, Arhgdib, Arhgef18, Arpc1b, Arrb2, Asic3, Atp13a1, Atp2b1, Atp5f1a, Baat,
Bach1, Banf1, Bcap31, Blk, Bst1, Btf3, C17h6orf62-ps1, Capn15, Cblb, Ccl6, Ccnt2, Cd37, Cd53, Cd74, Cdh1, Cdk11bl1, Cdk19, Cdv3l1, Cfl1, Chd3, Chd4, Chst10, Cic, Clcn1, Clta,
Cnp, Cotl1, Cp, Ctsh, Cxxc5, Cyb561a3, Dapk1, Ddx21, Ddx6, Diaph1, Dusp2, Dusp7, Dyrk2, Ece1, Eef1b2, Eef1g, Eef2, Eif3g, Eif3h, Enc1, Etnk1, Ets1, Ewsr1, F5, Faap24,
Fabp4, Fam120a, Fcmr, Fermt3, Fgl2, Fmnl1, Fmnl3, Ghdc, Glb1, Gldc, Glod5, Glul, Gmfg, Gpnmb, Gpsm3, Gsta2, Hand1, Hdac7, Helz2, Hmga2, Hmgb1, Hnrnpk, Hnrnpm, Hrg, Hspa5,
Ibsp, Ifngr1, Il16, Il2rg, Inhbe, Ip6k1, Irf2bpl, Jak3, Jchain, Jmjd1c, Kank1, Katnbl1, Kcna2, Kmt2b, Laptm5, Lcp1, Limd2, LOC100910973, LOC120101643, LOC641523, Lrg1, Lsp1, Ltbp4, Lyz2, Mag,
Map2k1, Mast3, Mau2, Med1, Med24, Mfge8, Mgat3, Mgp, Mrfap1, Mrps5, Msl2, Mxd4, Mycbp2, Myh9, Myo9b, Nap1l1, Ndufb8, Nisch, Nlgn2, Nme2, Nop53, Notch1, Notch2, Npc2, Nptxr,
Npy, Nudt4, Os9, Pabir1, Pcbp1, Pcmtd2, Pecr, Pgap6, Pgk1, Phf2, Pias1, Pik3cd, Pip5k1c, Pklr, Pkn1, Plac8, Pld2, Pnpla2, Popdc2, Ppp2cb, Ppp3r1, Ppp4r3a, Prex1, Prg2, Prkd2,
Prpf38b, Prr13, Psme2, Ptcd3, Ptp4a3, Ptpn11, Ptpn18, Ptpn6, Ptprc, Ptprj, Pts, Qki, Rab24, Rab5if, Rai14, Rasa3, Rassf5, Rbbp7, Rbis, Rbm39, Rere, Rfc1, RGD1561181, Rilpl2, Rnaset2,
Rpl12, Rpl23, Rpl29, Rpl32, Rpl35a, Rpl6, Rps20, Rps3a, Rps5, Rps6, Rps7-ps20, Rps8, Rrbp1, Rrp7a, RT1-DMb, S100a9, Secisbp2l, Serpini2, Sh2b2, Sh3bgrl3, Shisa5, Slc40a1, Slco2b1, Smap2, Smg1,
Snn, Snrpel1, Snw1, Snx5, Son, Sptbn1, Srrm2, Srsf11, Stard7, Stat3, Stk10, Stk38, Sypl1, Syvn1, Tacr1, Tcf4, Tcf7, Tgoln2, Tln1, Tns1, Trim28, Trim5, Trrap, Tsc22d4, Txnip,
Ubl3, Uhrf2, Uqcrh, Vcam1, Vegfa, Vps51, Wbp1l, Wdr1, Ybx1, Zc3h15-ps3, Zcchc7, Zdhhc20, Zfp219, Zfp36l1, Zfp638

Down-regulated or lower (335):
Usp18, LOC120102456, Sft2d1, Hprt1, Gpx8, Kcnn4, Mmp14, Ciapin1, Eif2s2, Lig1, Dctpp1, Gypc, Cdc42, Myadm, Selenbp1, Mrpl14, Spc24, Sec11a, Selenof, C1qc, Alas2, Tmed7, Anxa1, Selenow, Arf5,
Pfdn5, Actl6a, Memo1, Mpc1, Psma6, Top1, Skap2, Canx, Pcolce, Parl, Dnase1l3, Ube2l6, Dut, Cdk1, Gins1, Atp1b3, Itm2c, Dohh, Tubb5, Psmc5, Babam2, Prc1, Eif2s1, Maf1, Rpl39,
Ndufs7, Ifit1, Eln, Psmc2, Mpp1, Prf1, Ifrd2, Slc7a7, Nap1l4, Flna, Pdia4, Dpm2, Rheb, Pola2, Tfrc, Rack1, Arl2bp, Fads1, Fcna, Urah, Eif4e2, Ctla2a, Atp5mc2, Minpp1, Nup88,
Slc3a2, Cdc25b, P4hb, Ctbp1, Fcgr1a, Tmcc2, Sparc, Ckap5, Ramp2, Rexo2, Ssna1, Ccna2, Mrpl53, Rmnd5a, Comt, Zmat2, Rps15, Vps29, Cycs, Prdx1, Cd63, Hbs1l, Fancd2, Bnip3l, Slc16a1,
Bola3, Dek, Dhrs1, Ptpro, Plrg1, Isca1, Gata1, Tle5, Atosb, RGD1563521, Rec114, Asns, Smad5, Phospho1, Pop7, Mki67, Zfand6, Pfdn1, Gadd45gip1, Yipf5, Fam117a, Hmgb2, Hmbs, Prdx4, Cxcl12,
Cks2, Timm13, Eif5, Mdc1, Creg1, Slc48a1, Ly86, Gadd45a, Kat2b, Cops9, Ints14, Cpeb4, Ctss, Cyb5a, Txn1, Rps10, Ldha, Unc119, Srd5a3, Tspan3, Gclm, Pck2, Ppp1cb, Snx3, Rnf19a,
Kansl1l, Cdr2, Mrpl17, Nedd4l, Kel, Clns1a, Rraga, Spc25, Fam98a, Apeh, Rnh1, Nup93, Ndufb11, Fam111a, Gtf2b, Cdkn2c, Tpd52l2, Prdx2, Tbca, Kifc1, Psmb7, Tubb4b, Polr2g, Xpo7, Mkrn1,
Mcm4, Mrpl28, Emb, Kmt5a, Fbxo7, Aif1, Sar1b, Sub1, Tmem223, Abi3bp, Abcb10, Ucp2, Eef1e1, Khk, Dlgap5, RT1-Da, Ptpa, Cdca8, Gpcpd1, Incenp, Cd48, C1qa, Nup35, Gda, Gstp1,
Psmb10, H1f0, Urod, Sdhb, Ca2, Fen1, Hemgn, Serp1, Atp6v1c1, Fech, Rnf10, Ncaph2, Mpst, Timm23, Tyrobp, Pcna, Tmem50a, Fbln5, Cggbp1, Rfc3, Bcl2l13, Prph, Atp5po, Tmem14c, Lat,
Carhsp1, Hk1, Cdc45, Lbr, Psmd6, Eif2s3, Alad, Pnp, Dnajc24, Dhrs11, Cavin3, Lgals3bp, Apoe, Rarres2, Nedd8, Psmd5, Nxt1, Smox, Bcas2, Lage3, Nudt21, Atad2, Rrm1, Prps1, Cenpt,
Pdcd6ip, Tcp1, Csrp1, Calm3, C18h18orf32, Calm2, Racgap1, Anp32e, Mybl2, Sec22b, Kgd4, Stmn1, Haus4, Idh3g, Psmb3, Unc50, Trak2, Ppp1cc, Atp5mc3, Psmg1, Pgam1, Mrps7, Stmp1, Wdr45, Nup210,
LOC366772, Selenop, Tmem256, Ybx3, Psma1, Csde1, Stradb, Ube2r2, Ndufa5, Fam174a, Mob2, Hspe1, Fn3k, Ypel4, Rhoc, Atp5f1d, Atp5pb, Bpgm, Arl4a, RGD1564906, Coq3, Abtb1, Snrnp27, Tmpo, Uba2,
Cd36, Phb2, Dnajc9, Wbp2, Alox15, Furin, Akr1b1, Dynll1, Tuba1b, Hipk1, Gars1, Cox7b, Sod1, Psme1, Ankmy2, Pole4, Ube2b, Tpt1, LOC100912041, Tyms, S100a4, Usp5, Ubqln1, Cmpk2, Trir,
Lypla2, Taldo1, Lamtor1, Nfe2, Tspan8, Cstb, Prkag1, Pttg1ip, Rsad2, Kansl2

Set: Diethylstilbestrol-280 mg/kg in Corn Oil-Rat-Spleen-3d
